Silenced gene: PRMT6
Species: Homo sapiens
Database: CM4AI KOLF21J CRISPRi Gene Perturbation Atlas, Harmonizome

Up-regulated genes (255):
ALDH3A1 PPP1R3A MUC21 LY6K HRH1 VPS36 HNF1B NCAPG2 NOTO KCNJ10 CD8B GPR52 DDN LRRC32 CALCA ALCAM SLC9A3 ATP10B RTL9 SRMS NLRP14 PROZ GAL3ST2 PGA5 CABP7
KCND3 MEOX2 FAM167A PDE1B THTPA GPD1 PSG11 AKNAD1 CTXND1 MYOM3 PSG5 TMEM132E B3GNT6 KCNK3 AMER3 ANGPTL6 CYP2A6 SLC46A2 GOLGA3 COXFA4L3 DCHS2 FCRLB RCN3 SPAAR TUBAL3
SP100 DRAP1 KLK11 RASA4 ZNF705A SLC6A2 KYNU TMPPE IL22RA1 A1CF ZNF778 TEX14 MYH8 PTK6 CD28 ALOXE3 ROM1 EGR2 ASCL1 DUSP26 ZNF521 CALHM1 FOXP2 PHF24 UNC13C
YPEL4 ACOT1 TRPM5 ABCA8 BTNL8 MAGIX CELF6 PAX7 FGD2 SLC36A2 C3AR1 CHRNA4 DUSP29 HPR DCDC2B CFAP61 AQP8 SOHLH1 APBB1IP FAM240A GSTT2 FOXP3 SDR16C5 STPG1 GJA5
AMH PLAAT2 RUNX3 MAP1B DNAJC5G METTL25 ZNF148 RTN4RL1 HCRT FOXN4 PCDHGB5 PTPRC KIF12 OR56A3 ITGB7 SLC25A52 MT3 C4orf50 TMEM225 OR2J3 ODAD1 MATCAP2 WDR93 THSD1 WFDC10A
GRIN3B MIP PLA2G2C SGCG NPAP1 ASDURF ZNF596 KHDRBS3 TAF1A BLK TEX101 COX7B2 FOXC2 GATA3 TMEM139 ZIC4 JKAMP ACTRT1 SLC22A9 POLDIP3 EPHB3 ECM1 CCDC15 YIPF7 OR1R1
PRSS37 RANBP2 CAMK2A UGT2B4 TMPRSS11D SV2C TBX10 TSPAN19 SCN10A BTBD19 WNT10B NAA25 TMPRSS4 DNAH10 TRIM21 KAZN ZFR2 NHLRC4 C8G DCAF12L2 ERICH6 CACNG3 TSKS CEP170B STRA8
SLCO1B1 GDF6 SRL ART1 MAPK10 HLF TEX13C SYNPR THBS1 CREB3L3 PLA2G5 NTN5 ENTPD3 SLC6A1 KIAA0753 BBIP1 TAF12 ADCY2 PDCD1 MINAR2 TMEM235 MYO1A IL40 FOXE3 VCL
SLC5A1 RHAG GLG1 IRF4 PNMA8C MIOS ZNF227 DND1 TICRR PRAP1 ANGPTL3 SPATS1 PDZRN4 ITGAL NUTM2A CARNS1 MTERF1 SEMA5A LY9 RNF148 PCDHGA7 MMP19 OR52H1 GOLGA6D SYBU
RBM8A IFNAR2 PLCH2 GPAT2 PSMC3IP LCN15 TIAL1 MAP3K7CL MYL11 EHF ROPN1B C3orf22 FFAR4 ZNF441 RASGRF1 GTF2A1L MBOAT4 RD3 IDH3B TUBB1 RFPL3 DSG3 DHX9 GPR25 PCDHGA4
EDN1 SPDYE17 FAM167B CYP2C18 ZNF436
